# CPC006 HA1E 6H-phorbol-12-myristate-13-acetate (pma)-10.0

Organism: Homo sapiens
Source: Enrichr library LINCS L1000 Chem Pert
Set type: genes differentially expressed after treatment with a drug or compound
Resource: https://clue.io/

Up-regulated or higher (278):
ABCA4, ABCA5, ABCA6, ABCC5, ABHD2, ABLIM1, ACACA, ACTG1, ADAM28, ADAR, ADCYAP1, ADH5, ADIPOR2, ADM, ADRA1A, AGO2, AHR, AKR1B1, AKR1C1, AKR1C3, ALDH18A1, ALDH3A1, ALDH3B1, ALDH5A1, ALG12,
ALG8, ALX3, AMHR2, ANP32A, ANXA11, AOX1, AP1M2, AP2S1, APOBR, APOE, APOOL, AQP1, AQP7, ARHGAP19, ARHGAP22, ARHGAP28, ARHGEF3, ARHGEF4, ARID5B, ARIH1, ARL8B, ARMC1, ARTN, ATF1, ATF4,
ATG10, ATG9A, ATP1A1, ATP2C1, ATP5F1D, ATXN10, ATXN2L, AURKA, AZIN1, B4GALT4, BAZ2A, BCKDK, BCL10, BCR, BHLHE40, BICD2, BNIP3, BRS3, CA4, CAMK1G, CAPRIN1, CARMIL1, CBX3, CCDC106, CCDC144A,
CCDC15, CCHCR1, CCL5, CCND1, CCR9, CD28, CD47, CD63, CDC40, CDC42EP4, CDH3, CDK12, CEBPD, CELSR1, CENPS, CEP72, CEP76, CERS4, CFH, CFLAR, CGGBP1, CHAT, CHMP1B, CHP2, CHRNA3,
CIB2, CLDN7, CLEC4M, CLN8, CNMD, CNPY2, COL1A1, COL4A3, CORIN, CPD, CREB3L1, CRTC3, CRY2, CTBP2, CTF1, CXCR3, CXCR5, DAZAP2, DCUN1D4, DDX18, DHRS7, DICER1, DIPK2B, DLEC1, DLX5,
DMWD, DNAI2, DOK4, EDRF1, EFR3A, EHD1, EIF1AX, EIF4E, EMC7, EN2, ENSA, EOLA1, EPB41L3, EPHA3, EPS8, ESR1, EZH2, FAM149B1, FBLN1, FGF5, FKBP1A, FLJ42627, FOXI1, FZD3, GATA1,
GCLC, GET1, GGA2, GINS4, GPAA1, GPATCH1, GPR65, GRAMD1B, GTF2H2B, GTF3C2, HDAC6, HEY1, HLF, HNF4G, HNRNPAB, HNRNPH3, HSD17B11, HSPA13, HTR5A, IDS, IDUA, IL15, IL4R, INPP5D, INSL6,
IPO5, IPPK, ITCH, ITGA2B, ITGA7, ITM2B, ITSN1, JAK3, JPT2, KAZALD1, KCND3, KCNJ12, KCNJ3, KCNK7, KIF18B, KIF1B, KIF22, KIF2A, KIF2C, KIF5B, KIF5C, KLHL27, KNL1, KRT12, LAMB4,
LHCGR, LOC100508797, LOXL3, MAGED2, METTL16, MLN, MMP16, MORC2, MRPL20, MTA2, MTCL1, MVB12B, NALF1, NEMP1, NOS3, NOSIP, NPTN, NR0B1, NR0B2, NRXN2, NTHL1, NTRK2, NUP62, OAT, OGT,
OR2B2, OR7A5, PAX4, PEA15, PEG10, PGAM1, PGGT1B, PHKB, PHKG2, PITPNM1, PKLR, PLA2G2E, PLCE1, PLS1, PMP22, POLR1C, PPP1R26, PPP1R7, PRPF18, PTK2B, PTMA, PYY, RAP1GAP, RASGRF1, RBM12B,
RBM6, RPS6KB1, RUSF1, RUVBL1, SEC63, SGF29, SH3BP5, SIRT3, SLC14A2, SPAG7, SPICE1, SYK, SYNGR3, TBC1D1, TCF7, TDRD1, TMCO1, TRAPPC3, UBE2C, USP1, WASHC4, XBP1, ZNF335, ZNF451, ZNF768,
ZWINT, ZXDB, ZXDC

Down-regulated or lower (64):
COQ8A CDK16 ARPP19 KRT16 TP53BP1 ABCD1 FGA BAZ2A EED HUS1 KRT31 CCNC API5 MAPKAPK2 TAF6 CADM4 AGXT NPAS2 FASTKD1 BEX4 COL6A1 CCDC59 MPP3 TBC1D31 APLNR
AGPAT4 FRZB AICDA HUNK CRK ACOX1 RECK KLHL20 CAPRIN2 C11orf71 ARL3 DHRS9 P2RY2 BABAM2 ARHGAP25 NALF2 CYP1B1 CASP6 GP9 CDK2 CYP2E1 ELK1 ELOC C6orf62 AP3S2
ITCH ITGB4 PPP1R17 CDH2 ARFIP1 RGS2 EPHB1 PRCP COPB2 MYO1F GUCY1B1 CEP135 ACKR4 CACNA1I
